KSR2_knockout_60_GSE17923
Homo sapiens, Enrichr library Kinase Perturbations from GEO

Study: GSE17923
Set type: genes differentially expressed after knockdown, knockout, mutation or overexpression of the named gene
Resource: http://www.ncbi.nlm.nih.gov/geo/

Up-regulated or higher (300):
MKNK1 ACSL6 SH2B3 TCF3 NCSTN STAR GSK3B BIN1 CYP4B1 CCDC6 HAL NDEL1 TNFRSF11B VPS8 GOLGA1 ATP13A3 RASSF3 PRR14L PSMD3 NARS1 MICAL2 SGPP2 BOP1 UFM1 VPS18
YIPF1 BAX CHST8 BTBD9 SLC48A1 RNF41 FKBP10 LSM2 CAMK2B CSGALNACT1 AREG ARPC4 LIMCH1 PLK3 ABO UHMK1 TUBA1A USP7 PLEC HIVEP3 INCENP GCN1 TMEM245 VHL UBR4
TRIM35 ATP8A1 SPINDOC SLC35A5 RBM18 GP1BB MAST2 NECAP2 LAMA5 GLIS2 TPM3 RNMT TNFRSF1A ATP6V0A1 DNAH11 RPS19 ANKRD44 DBNL SCAMP2 YDJC APP TIAM1 ATP8B2 SPPL3 PRR3
PABPC1 NLGN1 SCAMP3 IGSF3 CSNK2A2 GLYAT NDST2 FAM120A EIF4G3 ASXL1 EIF6 SIRT7 ZCCHC7 AP2A2 SLC6A3 POLDIP3 RABGGTA SRF MAD1L1 GRK2 ITGB5 TFG GLIPR1L2 GABRA2 ERCC1
HBEGF TNRC6A MMP14 TUBGCP6 TAOK1 OAZ1 BCL2L1 RAD23B TRIB2 BEND6 SLC75A1 ARK2N AP2S1 LRRK1 MFAP3 TKTL2 GPR107 AFMID RAB1A CFL1 CXCL6 DPH6 MAP4K3 WIF1 MIER2
ULBP1 EPN2 WHR1 USP6NL FLNB MMS19 ACTN1 TAF4B DLGAP4 UCN3 DIP2A ARIH2 CCT8L2 HHAT ANXA2 EDEM2 TGM2 CYB5R5 RCOR1 PTPRN2 LSM4 PEAK1 MIGA1 RHOG BRD3
POC1A CRYBG2 KIFC3 TRMT44 CNBD2 FOXN4 SLC20A1 PPP1R14B INTS7 KLC1 ZYX SERPINB7 NOTCH3 FAM76A SLC61A1 MEX3C MINDY1 TFIP11 P3H1 CCDC166 DCLK1 MRGPRX3 FUCA2 CLIC4 RNPS1
PSME4 SLC11A2 B4GALT4 TXNDC15 RHOC GATAD2A HKDC1 LEMD3 PSEN2 SMG5 RYR2 HIPK1 TTC7A MBD6 IL13RA2 ABCC5 PROSER1 SMOX PXN H1-6 BIN3 PTP4A2 RNF214 VEZT PLEKHG1
MYH9 ERC2 ATOX1 MDP1 SERPINE2 NUP210 AUNIP TRIM41 PWWP2B SPRY1 MGAT4B SEPTIN8 MRGPRE MPDZ GPR37 E2F1 NRM DNAI3 FKBP14 TRIP12 ING4 RUSC1 DOCK4 UBE2I TJAP1
RPTOR SMAD3 GPR31 NEK6 RPRM CHLSN ARTN SPATA13 PDE6D PIM2 RPA1 IL17RA DAAM1 MCMBP CCDC88C FZD6 NR4A1 SPAG9 MTDH VPS41 ITGA6 ITGA5 FHL1 TOM1 MRTFA
STAT3 SLC4A7 RAB35 TEAD1 EYA2 ITM2B NAALADL2 RNF11 MAOA PRRX1 DUSP9 KLC4 CRH TEKT3 ESRRG PSMD2 PLEKHA7 NPAT HTATIP2 KIFC1 ADARB1 SAE1 BAZ1A TMEM232 UNC79
CKAP5 CREB3 EPS15L1 EXOC5 MICU2 SEC61A1 NFKBIZ BMP2K AP5B1 ADPRS MAP3K3 DENND6B CDC37 UBL5 WDR26 MAPK8IP3 ARHGEF1 MPHOSPH9 RGS12 FCHO1 EIF2S2 RABGAP1 ATR FETUB CLK2

Down-regulated or lower (300):
CDC16, DMC1, CYP24A1, SDHA, CEP126, SYCE1L, SIX3, ETFDH, LOC389895, DCC, SLC26A5, ULK3, UCN, ISY1-RAB43, VPREB3, CASZ1, TRIM10, GTSF1L, HLA-A, SOFU1, PFN3, TTLL4, ZNF334, CALCR, PHEX,
FUT9, ASPH, NPAS3, AKAP6, TMEM217, GJB1, ADCYAP1, CNTNAP1, RUFY2, DLX2, ZNF658, CSTA, OARD1, XRCC2, TAF7L, HADHB, PPP2R2C, USP18, OSBP2, ACSM2A, FGL1, PRSS58, CTNS, FGF3, LHX9,
TTC21B, HES3, USP27X, FRS2, BPIFB1, ODAM, ZKSCAN1, DGKB, KAT6A, BMP15, VCPIP1, PRDM6, RORB, KCNS1, FAM43B, USH1C, INTU, CRYBA4, TRIM33, CELSR2, B3GAT2, NAT14, MAML1, PAQR5, CYP4A11,
RSPO2, NXNL1, PAX7, PLP1, TCEANC, RPS13, CDH4, CMKLR2, KLF12, IL17A, BRI3BP, PCDH20, MDH1, CCDC70, KCNIP1, PRKCA, ANKRD55, CDC40, COX20, INSYN1, ELOVL2, STYXL2, ERI2, CCDC116, HTR3B,
PCDHB5, LHX5, SPMIP4, ADAM20, PCGF2, SLC46A3, MYPN, RLBP1, FCSK, PIRT, YIPF6, ZNF507, ADAM28, TBX1, CBX1, LIPH, PIWIL4, KY, PCDHB8, PLA2G1B, REV3L, KCNQ3, PRMT7, GLCE, CEP68,
C10orf62, RAD51B, DNAJC28, BRS3, CPSF4, PCP2, NEK1, RAB39B, ZIC1, RIT2, RPTN, NOVA1, THSD7B, LSM14A, THEM4, NCAM2, TENM2, CFTR, BTBD18, SAMD5, PROSER2, P2RX3, PCSK1N, SEPTIN12, IFIH1,
RPS7, CREG2, ZNF655, EID3, SLC6A15, CDH26, FOXD2, MYCT1, RAB11FIP1, SENP8, APOA1, GDAP1, BDH2, ZNF689, CCDC122, QDPR, MAP3K21, SEPTIN10, DAZ2, KLHL40, ARMC8, TRMT10A, HADH, PIGR, FGF23,
TMEM74, KMT5B, DRP2, VSX2, MIP, GRIK3, POLE4, PAK5, PDE1A, RNASE6, RASD2, SLC24A1, FEZF1, TNFSF13B, WDR31, ZBED3, TXLNB, NEIL1, OSGEP, SDR16C5, OPRL1, F2RL2, LYPD8, SNRNP40, SOX9,
DPYS, FAM169A, FBXO43, LEAP2, NAT8B, PHC3, SEMA3D, LRRC18, TTC33, NR1I3, PPM1D, LIN7A, FANCF, OR51B2, PPP1R14C, LOC101928991, FERD3L, KRT39, MYL10, EDRF1, CTRC, PHF7, FAM135A, EXOC3L1, GNRHR,
DOCK9, CCL20, TIGD3, SLC25A5, ZNF248, RIGI, CDH7, SLITRK4, NPTX2, EVA1C, MYT1L, GRIA4, ADGRB1, PIWIL1, TTC19, KCNS2, KLRG2, FBXO3, TNFSF8, GLUL, BMP7, FABP1, GALR2, SCARA5, JMJD4,
ACBD5, CHRM1, METTL17, PPIF, TFAP2D, LHX1, WNT16, ZBTB26, ATP13A5, NEUROD4, RSPH1, CCSER1, TBX20, DPY19L2, HSCB, FAM135B, SLC17A7, OPN1SW, TMEM154, TYRP1, ZBTB24, PIGO, OTOA, RNF146, CCDC110,
SLC22A6, PLEKHD1, SLC5A2, DCST2, SCN1A, PLPBP, TNFSF14, BCL7A, C12orf71, NDUFV2, NDUFC2, SACK1E, CACNG6, NPAS2, THOC3, EDIL3, FGA, LRRC73, CPNE4, CBLN3, AGR3, GLS2, MSH3, CITED4, ZNF449
